# GSE235587 2 V 0 MITOXANTRONE HUMAN (part 2 of 2)

Organism: Homo sapiens
Source: Enrichr library RummaGEO DrugPerturbations 2025
Set type: genes differentially expressed after treatment with a drug or compound
Resource: https://rummageo.com/

Down-regulated or lower, continued:
SYT12, DOLPP1, PPOX, TOMM34, LRRC41, SPSB2, PHF14, CNPPD1, ARID1B, FUBP1, SSBP4, CYP51A1, IPO5, MAPK9, SLC33A2, BIRC5, NXPE3, AAAS, XPO7, ZNG1A, UGT8, MAZ, U2SURP, ARHGAP35, RNASEH1,
SLC9D1, EIF2A, NOP16, UIMC1, SYTL1, ID1, TXNRD1, TSC22D3, AMER1, RANBP3, NSMCE1, CSNK1G3, ARHGEF40, NUF2, ATF6B, PUM3, LMO4, PNPLA4, APP, IWS1, ZBTB2, DDX39B, TTC39B, TRIM16, COG2,
HMGXB4, ATP5MC2, DAND5, MLLT10, DNAAF5, RNMT, GLI1, SATB2, H2AZ1, PRPF40A, ARGLU1, PTPRN2, AKR1E2, SEC24D, PMEPA1, HMGB2, PDS5A, TDP1, COX18, RUMY4, TOM1L1, NBPF15, WIPI1, ZCCHC8, PTGES2,
CNDP2, SIN3A, TMEM168, SREBF2, EGFL7, UBE2I, SUN2, PRC1, VDAC1, TRIP6, ARPP19, PPP3CB, ADGRL3, PHLDA1, SLC25A6, NOA1, MARK1, ARSJ, NSD3, AKT3, MTMR11, TCIM, NTS, CFAP97, BLOC1S4,
PRP4K, GABPB1, OSGEP, NECAB2, NRDC, PAFAH1B3, HPS4, DMRTA1, RPL7L1, CEP120, INVS, RBMS3, CS, VASP, ARAP2, GOLT1A, RB1CC1, SHMT2, SUCLG2, SECISBP2, PNN, PDHA1, PSMD14, RSRC1, ADCY8,
TAB1, PUF60, ZSWIM7, CCT5, DCLRE1A, RBM26, SLC48A1, HDDC2, BCL11A, DNAJC5, CAMK2D, UQCC3, ABHD13, H2AX, TRA2B, DCAKD, IMP4, TOMM6, UPF3B, DEAF1, HADH, SP2, MMAA, RIOK1, TMA16,
TUBGCP4, EYA4, GTPBP6, RHOT1, CARM1, CELF1, ADRM1, KEAP1, NDUFA5, NXF1, SNX5, ANAPC15, HOXC4, PUM2, SYNCRIP, RDH14, TIMM17B, MRPL53, CASK, NSD2, SCMH1, CPSF6, ESD, CRIP2, HDGFL3,
TYW3, G3BP1, APPL2, MARS1, GNL3, REV1, GRB10, DENND1B, ZFX, LONP1, COMMD3, PPP3CA, AARS1, ARSG, GLT8D1, RCC1, PRSS12, FAM114A2, PSMD7, MTA2, ZMIZ1, THRAP3, RAD23B, ANP32E, ZC3H6,
MAP2K4, TRIM59, EXOSC3, GGA1, PER1, IFT88, IGF2BP2, EXOSC2, TIMM44, NUP58, MAT2A, ADGRA3, GJA1, AKR1C1, CD2AP, ZSCAN32, CES1, SLC25A28, RPL7A, NUMBL, PTGES3, PPP2CA, PIP4K2B, ZNF638, SPARCL1,
DLX5, DHODH, UTP18, SMARCAD1, SART1, PATJ, RABGGTB, ABCB7, ZBTB7A, HNRNPH1, RIMS2, RNF139, COMMD2, PPP2R5A, GATD3, IARS2, SCFD2, VEZF1, MLH3, VHL, CEP135, CCNT2, BNIP2, EIF4E, RPGR,
HEY1, DYNC1I1, FMNL1, DGUOK, GABPB2, DTD1, SWAP70, RAB34, H3C7, HNRNPH2, NCOR1, NCAPH, GATAD1, CC2D1B, ATAD2B, HSPA5, YBX3, GPT2, JADE2, METTL1, IFT74, CDH4, CCNI, PYM1, MIOS,
ST6GAL1, ATP11C, NUP43, CNOT9, CFDP1, PMPCB, SACK1B, ATP5MC3, DIABLO, FEZ2, WRAP73, TRIM24, HMGCS1, CSNK1A1, SOX2, HAUS7, NFIB, ZNF83, MIF4GD, FLRT2, ABTB3, CEP44, EIF4B, HRAS, DLAT,
RMND5B, GPC3, PNISR, TAFA5, SENP7, OTUD6B, PAX6, DDX39A, SLX1A, CDK16, PUS1, ZBTB18, SYNGAP1, MREG, RTN4IP1, RAP1GAP, TEAD2, NUDCD3, DENND6A, DDX1, UBXN6, TIPE1, ABRAXAS1, MRTO4, SFSWAP,
SET, MRPL3, TLE5, ZNF639, MRPS34, MMACHC, AASDH, ZBTB34, STEAP3, EXOC4, PRPF39, CTDSP1, DAZAP2, DCAF11, OTUD4, ADAP1, GPATCH8, MRPL48, GINS2, SLC7A11, CREBZF, PSIP1, ATP5F1A, EIF4G2, SUDS3,
BCL7A, DPH6, DAZAP1, LANCL1, ELMO2, NONO, HNRNPAB, GPC6, DEPDC1B, AK2, CUEDC1, INO80, DCPS, MEGF9, PDHX, TBC1D14, STX17, FRA10AC1, HSPBP1, LRRC8D, ALCAM, C2CD5, GLI2, TMEM222, UBTF,
PUS7, WWC3, HEXIM1, ARRDC4, SEPTIN10, MYSM1, RPS28, MGST1, SNX17, MRPS9, TMCO6, TLL1, STK39, PEMT, PDIK1L, ANXA2, MTFR1L, VAV3, NAPSA, DCAF15, CHMP2A, WASHC5, ALG9, NAP1L1, HP1BP3,
IFT80, HOXB9, COMMD3-BMI1, SIRAL2, KCTD3, WDR18, FBXW10B, MIPEP, HSPD1, USP25, SUCLG1, PPP4R1, PAPOLA, VCF2, UCHL1, TASOR, XXYLT1, TMLHE, HS3ST3A1, PPP1R14B, ACVR2B, YARS1, DYRK1A, EMC2, ATP1B1,
SCRN2, AXIN1, MID1IP1, AKTIP, SPRYD7, NT5C, NOM1, FUNDC2, CRYL1, WDR83OS, PMS1, SLC39A10, PRELID3B, UPF3A, PIGO, TMEM135, EPDR1, VPS26B, KMT2E, HDAC4, SETD5, RHBDD1, CKAP2L, CPT1A, KDM4C,
ZNF672, RACK1, TBC1D5, YWHAE, STK17A, TMEM218, LOXL3, CGGBP1, MIMS2, RPL5, SMAD9, BRCC3, SEPHS1, GNAZ, NCOA3, LTV1, CBX3, TRIB2, RPS15, BBC3, ARV1, SCLT1, SMC5, FAM149B1, TIMM13,
CWF19L2, TP63, BOP1, TARS1, RDX, EML2, DOCK1, RCAN2, ZNF664, CENPC, SNX24, EIF5AL1, LYRM7, RAN, NRM, FAM76B, PAWR, RHNO1, ANKMY1, EXOSC7, SHPK, NDUFAF5, STIP1, MAN2C1, NSMCE4A,
ARIH2, H1-0, HNRNPF, MSANTD2, NSMAF, SUV39H1, RBMX, NFYA, SERGEF, RSBN1, ADAM9, PATL1, SLC25A24, SLC38A1, WDR43, KIF5B, DEPDC1, MRPL4, KIF22, OXSR1, CDK10, KMT5A, KCTD20, PITPNB, OSGIN1,
LEMD2, STUB1, COBLL1, GMCL1, SMARCE1, SF1, ARHGDIA, MCM7, BUD13, TADA3, H3-3B, TERF1, ZCCHC3, AP1AR, PARD3, DHX35, PHF19, LRP1B, GNB1, CAV2, FZR1, PRR11, AASDHPPT, VEGFA, NAMPT,
LRFN4, PDE5A, LDHA, KLHDC2, TMEM225B, HDAC6, AGPAT5, POLI, COL4A5, KCTD15, PFKM, ACTL6A, AMZ2, CEP95, POLR3E, ZBTB41, PLXDC2, ZNF33A, TUT4, CXorf38, THAP4, CHURC1-FNTB, HMBS, CDK17, BAZ2B,
HMGN2, TRMT10A, HSP90AB1, GSK3A, ETF1, BIN3, FAF1, INTU, PRMT3, PDHB, DPY19L3, TMEM69, METTL16, MTA1, ZNF768, SDHAF3, TAF9B, SEMA3D, EARS2, MVB12B, ATP5F1D, PHACTR4, FANCF, TCF12, TXN2,
KAT8, WDR74, PER3, CKS1B, COG7, TES, MDM2, MLH1, MAP3K4, MPND, USP3, EHMT1, TBCA, RBM39, ZNF219, NDUFAF3, POLR2E, RUSF1, PAIP1, ZBTB22, TCF20, MZT1, BAG1, PTPRG, CTBP2,
IRF2BPL, LSM14A, CCND1, RNF217, NQO1, SLC9A8, PYCR2, ONECUT3, TRMT112, SYNGR2, POLR2D, PYROXD1, DDIT4, THAP11, NLN, LGALS1, CAPN15, POGK, GMEB1, TOP6BL, GTF2A1, DGLUCY, NSUN3, MARK3, GAPDH,
MRPS30, RRAGA, RDH10, TAF1D, U2AF1, DDX17, SRP9, WASHC3, MTDH, NPR2, PPP2R2C, ARL2, ALDH1L1, UBXN2B, ELAVL1, SETDB1, URI1, STK40, MMAB, MCM6, PSRC1, PRKX, EPOR, IARS1, CDK4,
ZKSCAN2, TCAF1, PLCB1, KIAA0319, SLC16A14, APIP, TRAP1, SH3GLB2, WSB2, NSUN6, EIF4E3, NUDT21, ZNF33B, FAM171A1, PACC1, MMS22L, ZFAND5, TAB2, ELOVL1, FDFT1, CCSER2, CIART, SRGAP2C, RBL1, TCF7L1,
CFAP73, CCAR1, RABL2B, SCN9A, IFT38, CSTPP1, ALDH3A2, ANAPC11, NAA50, ZNF280D, MRPS14, ZNF146, PCED1B, RAD23A, PTPRZ1, TMEM106B, UBL4A, TUBA1B, GOLGA8A, MRPS24, CEP152, ITGA3, SKOR1, GPHN, C17orf75,
PAICS, PCIF1, SRSF3, CYFIP2, DMTN, DTNB, EZH1, SLC29A2, PPP5C, ATG5, CEP63, CSNK1E, NFYC, CTCF, PKM, MIS18BP1, SRSF1, HAGH, PRELID2, DTYMK, BPNT2, CENPW, KCNIP3, USP39, DPEP2,
ZMYND11, WDR4, SRSF8, TMPO, USP14, TBL1XR1, MRPL13, HEATR1, SNRPA, SLC25A23, MACROD1, CUL3, NAP1L4, NDUFS2, TMEM184C, PLCH1, ZNF202, ASCC3, RPIA, PRMT1, ARAP3, MED22, DENND11, PARD3B, TNRC6A,
FANCG, RYK, DYNC2I2, YIF1B, ATP5PF, CEND1, RNF220, MAPKAP1, KIAA0232, HMMR, ZNF594, UBE2C, KCNQ5, ANKS3, RAD21, GALNTL6, EIF2AK1, H4C15, RFFL, TBL1X, TOX, NOP53, MRPL24, PHF20L1, CCNL1,
LMBRD1, ID2, CDH6, CDK14, APEH, TTK, MUSK, MYLIP, CCDC34, SLC6A9, MZF1, DPEP3, ZNF337, AUH, XRRA1, PYCR1, CETN3, TRIM69, ZHX1, MPP3, SMIM19, RPL15, LZIC, HNRNPH3, CARS1,
LRIG1, ECI1, DALRD3, TPD52L1, SP4, LSM14B, HOXB8, RPL3, NUP35, ATL2, PLAC8, CWC22, ZNF449, PLAG1, MTAP, SRI, LONP2, TUBGCP3, PRKAR1A, ZC3H11A, MBNL1, PPP4R3A, PLGRKT, DMTF1, STX2,
ITPRID2, TDRD3, ETAA1, ID4, OPN3, MCM9, PTMA, ATG10, EXOC6, TENM4, LYRM1, PDGFC, LDLR, EXOC5, TFB1M, SERBP1, NACA, ANP32B, PPARA, DCP2, ASNS, METTL5, EPHX1, AIFM2, PPIG,
PPP2R1A, SLC44A1, NAA15, DUT, GATAD2A, HFE, UFL1, AGO4, XPO1, APBB3, FUT1, HSD17B4, BORA, RSBN1L, ARHGAP11A, ZNF263, NUCKS1, SPPL2A, WDFY2, RIMOC1, PRR14, PHGDH, SOX12, LIN7A, RAB12,
XPOT, SLC2A8, E2F5, ACAD9, ST3GAL3, IMMP2L, MRPS16, ATP6V1B1, COQ8B, KBTBD2, NAIF1, TMEM170B, ADGRL2, SLC25A15, RPL14, KIAA0040, FAM168B, PEX2, TBC1D15, NFE2L2, PCBP1, S100A11, THAP12, ASPH, RFC4,
TANGO6, APRT, SOSTDC1, ACTR3, STX8, NR0B1, HNRNPA0, MAML3, NOL7, PSMA1, NRF1, TCP1, SRSF10, GPX2, GAS6, SHLD2, AOPEP, HSP90AA1, RUMY3, PPP1CB, PDXP, NMT1, CYP4V2, BABAM2, TADA2A,
ARB2A, METTL21A, SBF2, PCDHB16, CARD16, KPNB1, SRXN1, VAMP2, BUB3, MRRF, FBXO30, BRD2, CPA6, ZBED5, CMC1, BCLAF1, HTRA3, KBTBD11, BRD7, MINAR1, HINT3, TRAPPC9, NADK, DEK, EDIL3,
WDR82, VWA8, CEP20, PCCA, PRPF40B, UBOX5, ASF1A, PSAT1, SPNS1, SSNA1, MAP4K5, DNAJC21, OAZ1, CLOCK, R3HDM2, RAVER1, UBE2D3, CHD9, FOXN2, GABRA2, LDHB, SCYL1, ENO1, TMEM223, ZNF558,
SMC3, HNRNPR, CDKN1B, OARD1, PCTP, E2F4, MCRS1, HNRNPK, TARDBP, SAMD1, IDH1, SLC25A3, CHMP6, TMEM203, RXYLT1, BTBD2, MAPK6, ARFGAP2, FBXL17, ZNF25, HMGB3, LBR, ARL5B, METTL26, HDGF,
PABPC1, NMNAT3, CCDC106, PYGO2, CPAP, SRP72, CNBP, GATD1, SYPL1, CAMKK1, PTOV1, PDGFA, PIR, POTEF, SUCLA2, ATXN3, ACO2, C2orf69, GOLGA6L9, SKA2, TMTC2, PIP4P1, ZNF532, CCAR2, CRKL,
PRPF38B, ZNG1B, RSRC2, NT5DC1, TUBE1, B3GNT5, PHTF2, ZNF160, CDK2AP2, WSCD2, CILK1, YWHAG, NUP54, RHBDL1, EIF2S3, NADK2, CTBP1, CTU2, TOMM40, TAF7, COX17, ATP5F1B, JMJD8, CIRBP, PCNP,
SLC71A1, PNKP, SLIT3, AKR1C3, CCNA2, TRIQK, KTN1, DARS2, C21orf91, FGFR2, PPA2, LMNB1, SMC4, METAP2, CBFB, DNAJC14, EPRS1, SF3B1, WWP1, KLC3, RHOA, HDDC3, FGFRL1, DCUN1D5, PAXX,
HSPA1B, METTL2B, MBTD1, PTGR3, HNRNPA3, KLF7, SMG9, PIGC, MTMR2, ELOVL6, TKFC, USP42, BRD9, DPH5, IKBKB, LHX9, ELAC2, TTC27, CBX1, FAM199X, EIF2AK2, RASSF9, SRSF7, EMC9, VPS28,
PAFAH1B2, FBXW5, FCHSD2, RNF7, PSPH, ERMARD, SETD6, PABPC4, DDX3X, FBXO5, VARS1, DVL1, ENOPH1, AGAP3, RUMY2, CARS2, ERCC2, MED30, RPS6KA6, MAT2B, GPX4, CSNK1G2, ZDHHC17, SAPCD2, EBAG9,
TXNIP, UBP1, ADAMTS1, NHLRC2, LYPD1, ENSA, TLK1, KPNA3, NIN, HNRNPD, GNB1L, SPG11, MMD, MBTPS2, NUDT3, NUP88, CD99L2, ABCB6, MDM4, SCD, RNASE1, DIAPH2, KDM7A, C6orf120, ERCC6L2,
FLOT1, ANKRD40, QKI, TRA2A, DMWD, FTL, RAB1B, PLPP2, DENND4B, XPA, PRDX1, NOB1, RBM41, ATXN7L3, MACROH2A1, TALDO1, REPIN1, SUMF2, ARID2, METTL4, TTF2, STARD4, CDCA4, PJA2, FBXW4,
YWHAZ, SRRM1, ESRRA, SDR39U1, NDUFAF4, CEP112, MRI1, CYP26A1, CLYBL, PMM2, HNRNPDL, CEBPG, SINHCAF, ACOT13, HRCT1, ZNF687, ZNF180, SAMD11, ZSWIM1, GALNT10, METTL15, KAT5, ANKRD13D, CTSL, DNTTIP2,
FJX1, DHX15, SP3, THOC6, ACY1, HNRNPL, RSAD1, ARTN, MTFP1, ENOX2, PANK3, MED16, ZBTB14, IBTK, HMGA1, IMPDH2, S100A10, CCDC124, VPS37C, ZC3H10, SMYD5, RGS3, MAFG, RPS6KB1, TSKU,
CRMP1, CSMD1, KIF18A, NUS1, DHPS, ATXN7L3B, PBX2, GPBP1L1, MRGBP, BLMH, TELO2, RANGRF, PHKB, COPS7B, MTPN, DYRK2, POLR3H, INHBE, LRIG3, MYDGF, CCDC91, RBM17, EEA1, HNRNPUL1, ACIN1,
RPL22, OMA1, MSL2, YY1, PHF2, ZFP62, SENP6, FASTKD4, XRCC6, SLMAP, PGAM5, PLEKHJ1, SLC1A5, CPNE1, CNOT3, RAB33B, UCKL1, MTRFR, VPS41, CCND3, CENPE, EEF2KMT, C2orf68, RBBP6, SLC25A22,
ZNF121, PSMD11, KBTBD7, H6PD, CCT6A, PPP2R5E, FBXL6, API5, TRIM41, GMDS, ILF3, KIF15, NRAS, HBP1, MORC2, PHF21B, XRCC2, AKR1A1, PHF3, DIS3L, UBE3A, HDHD5, TOMM70, SRSF4, JKAMP,
SBSPON, SLC25A32, ETFB, NAB2, TSPAN18, FGF21, CAB39L, ARHGAP18, ADNP, VEGFB, SMN2, NCBP2, PAK1IP1, DARS1, B4GALT2, NLRP4, CDC20, UBE2E3, PSMA3, NR1D1, L3MBTL3, ARHGEF16, DBF4, MRPL12, VMA22,
HAGHL, ACTMAP, RAD54L, EIF4A2, RAP2C, SEPTIN1, PIKFYVE, TFRC, NDUFS8, PSMA7, RPL36, MRPL19, TIAL1, GSR, SMAD4, SPIDR, SYMPK, CTDSP2, ZC3H15, DCAF1, GARS1, CALN1, ZBED4, BCAS3, DIPK1B,
CYP4F11, FAR1, SPC24, TOR3A, RABL3, DTWD2, MKKS, GABPA, RALGPS1, SNRPD2, ZNF507, LUC7L2, HSP90B1, ALKBH7, EXOSC8, GEMIN8, P4HTM, IDH3A, CCNB1, ZC3H12C, NIPSNAP1, MRPS27, NDUFS7, SLC3A2, UBA5,
PHB2, EHBP1, WDR45B, NIPSNAP2, CUL1, MIDN, TXNDC5, KNOP1, EFNB1, TCERG1, TFAP4, TOMM20, CEBPZOS, RNPS1, ODF2, TEF, LDHD, H2AZ2, FASTKD3, VPS4A, COQ3, ZDHHC3, PDS5B, PELI3, BMPR1A,
FTH1, SRSF6, CNOT2, ZBTB5, RPL30, R3HDM1, SOD2, PPAN-P2RY11, ZNF706, HMGB1, UBQLN1, NDE1, TMEM256, RCC2, INSIG1, IFRD1, HYPK, RUVBL2, IMPACT, WDR33, PPP4R3B, TEDC2, FBXO17, ANKRD6, NUDCD2,
CYTH2, SHTN1, RAB40C, PWWP3A, ADH7, CCDC167, YJU2, ULBP1, ANP32A, UBA2, PPP1R26, ID3, ZNF397, SLC25A37, ARL3, EIF1, GSTCD, FAM20B, ZNF112, AKR1C2, H1-5, CRYZL1, PCBP2, PRR3, ICE1,
PARP6, SNX25, MRPS18B, ZNF12, TFAM, ETFA, ATF7IP, NDUFS1, ZNF692, NAF1, DNAJC19, CORO2A, STMN3, ZSCAN29, ITGB5, NARS2, LRP8, FER, MRFAP1L1, ZBED3, PIM3, MAGEF1, VPS36, SSB, ATPAF1,
PLK4, DUSP12, TCF7L2, WAC, ARMC6, PPM1A, TKT, PARG, ZNF496, POLD2, KREMEN2, KLHL5, AKT2, HIRIP3, AKR1B10, SRRD, ADSS2, SRSF2, BRIX1, H1-3, SCAF11, XBP1, DCUN1D4, THADA, TUT7,
GOLIM4, LSM8, FXR1, BKGD, EFCAB11, ZNF791, TAFAZZIN, GALNT11, ITGAV, YAP1, ADAMTS16, PXYLP1, CCDC57, EGR1, SHPRH, SOX5, ZNF37A, LUC7L3, SOX21, METAP1, VAPA, CUTC, NAA20, DHFR2, GLDN,
ATF4, HSPA9, EIF4A1, PPP1R35, C1orf174, CHD1L, SOCS2, GRID1, HCFC1R1, CTDNEP1, DCLK2, SIX1, PDAP1, RPL28, FOXN3, THNSL1, YOD1, RPL13A, ZFP91, PAXIP1, MALT1, TAF1, MTHFD1L, FTO, FOXK2,
NUP50, ZRANB3, RPL4, SH3GL1, TEX19, DFFB, ATRAID, PAQR4, ANKRD27, FAM120A, FAN1, HNRNPA1, SNRPF, CWC27, SPRYD3, G2E3, TSHZ1, RAB24, CCNJ, COA1, TUBB, SSRP1, SESTD1, SREBF1, PAK4,
MAPK12, NRCAM, ECSIT, PKP4

Study: GSE235587
